CPC005 MCF7 24H-helveticoside-10.0
Homo sapiens, Enrichr library LINCS L1000 Chem Pert

Set type: genes differentially expressed after treatment with a drug or compound
Resource: https://clue.io/

Up-regulated or higher (88):
A4GALT, AASS, ADCK2, ADCYAP1, AMDHD2, ANXA11, APOE, ARHGAP28, ARID4B, ARID5B, ATP2A3, ATXN10, BCL7C, C11orf71, C1QA, C1QB, CACNA1I, CAPN10, CAPN9, CCDC59, CCND2, CD93, CEP104, CEP85, CES2,
CETN1, CFH, CHD8, CHM, CLDN7, COPZ2, CPS1-IT1, CRHR1, CTRB2, DAP, DCAF8, DKK3, DRAM1, DTNA, EDA, ENTREP3, EPS8L1, EXOG, FAM234B, FOXF1, FRYL, GCAT, GM2A, GRIK1, GSTM1,
HAVCR1, HYAL4, IQGAP1, ITCH, ITGB2, ITGB5, JPT2, KPNA6, L1CAM, LAMA2, LDB3, MPIG6B, NPHS1, NPR2, OGFOD1, OGFRL1, OSGIN1, PKP3, PLSCR3, PNP, POU5F1P4, PPIL2, PPP2R5B, PPP2R5D, PRCP,
PRRC2C, PTGES, RACGAP1, RAD50, SFI1, SLC30A3, STUM, SYDE1, TAF1A, TCP10L3, TGM2, VWA7, ZNF148

Down-regulated or lower (53):
- HFE (homeostatic iron regulator)
- TIAM1 (TIAM Rac1 associated GEF 1)
- CRYBB1 (crystallin beta B1)
- MAVS (mitochondrial antiviral signaling protein)
- GALR3 (galanin receptor 3)
- NR4A3 (nuclear receptor subfamily 4 group A member 3)
- ANAPC5 (anaphase promoting complex subunit 5)
- ANKRD2 (ankyrin repeat domain 2)
- GABPB1-IT1 (GABPB1 intronic transcript)
- TBC1D31 (TBC1 domain family member 31)
- BRCA2 (BRCA2 DNA repair associated)
- GZMK (granzyme K)
- ASGR2 (asialoglycoprotein receptor 2)
- ADH5 (alcohol dehydrogenase 5 (class III), chi polypeptide)
- IGHM (immunoglobulin heavy constant mu)
- RPS6 (ribosomal protein S6)
- DUSP10 (dual specificity phosphatase 10)
- WIPF2 (WAS/WASL interacting protein family member 2)
- CDC14B (cell division cycle 14B)
- IL6 (interleukin 6)
- PAK6 (p21 (RAC1) activated kinase 6)
- DVL2 (dishevelled segment polarity protein 2)
- HAO1 (hydroxyacid oxidase 1)
- CRY1 (cryptochrome circadian regulator 1)
- COPB2 (coat protein complex I subunit beta 2)
- EML3 (EMAP like 3)
- FAM120A (family with sequence similarity 120 member A)
- FHL1 (four and a half LIM domains 1)
- DNAJC4 (DnaJ heat shock protein family (Hsp40) member C4)
- APC2 (APC regulator of Wnt signaling pathway 2)
- DLK2 (delta like non-canonical Notch ligand 2)
- CLIC4 (CLIC family member 4)
- EPHB6 (EPH receptor B6)
- NT5DC2 (5'-nucleotidase domain containing 2)
- AAGAB (alpha and gamma adaptin binding protein)
- ZNF586 (zinc finger protein 586)
- H2BC8 (H2B clustered histone 8)
- SLITRK2 (SLIT and NTRK like family member 2)
- HPCAL4 (hippocalcin like 4)
- RFC2 (replication factor C subunit 2)
- DOCK6 (dedicator of cytokinesis 6)
- DHRS2 (dehydrogenase/reductase 2)
- LYRM1 (LYR motif containing 1)
- NHLRC2 (NHL repeat containing 2)
- FASTKD2 (FASTK mitochondrial RNA regulator 2)
- MISP (mitotic spindle positioning)
- DUSP7 (dual specificity phosphatase 7)
- EFCAB14 (EF-hand calcium binding domain 14)
- TRIB1 (tribbles pseudokinase 1)
- ATXN7L1 (ataxin 7 like 1)
- MNAT1 (MNAT1 component of CDK activating kinase)
- B3GALT1 (beta-1,3-galactosyltransferase 1)
- DRD1 (dopamine receptor D1)
